nasopharynx carcinoma DOID-9261 human GSE12452 sample 778
Homo sapiens, Enrichr library Disease Perturbations from GEO

Study: GSE12452
Set type: genes differentially expressed in disease samples or models against controls
Resource: http://www.ncbi.nlm.nih.gov/geo/

Up-regulated or higher (214):
PSPH, CXCL8, ADGRL4, ZNRF3, PSAT1, ASB9, LHX2, CHI3L1, IFIT2, CCNE2, FN1, BPIFA1, MIF, LINC01619, PRR4, NEDD1, MOCOS, SLC25A43, OLA1, TK1, GZMA, C4orf46, ZBED10P, CENPH, CCNB1,
OIP5, KLRC3, RSAD2, CADPS, BNIP3, CEL, ANKRD20A2P, FABP5, CXCL11, PTX3, GAPDH, LGALS1, SUCNR1, PRTG, RYR3, TDRP, PRC1, DDX60, GPI, PAM, LOC100507248, EIF1AY, RPS4Y1, SETP4, CXCL9,
TXLNGY, SNHG8, TRPA1, LOC100507028, CFH, ADCY10, ERO1B, GNLY, CCL8, LOC100288320, STXBP1, NREP, FHOD3, GINS1, PBK, MASTL, NELL2, MEST, LAMB1, ITGB6, NUAK1, KDM5D, HSP90AB1, POSTN, PKM,
PCOLCE2, SCGB3A1, TMA16, FXYD2, KIF14, CCDC50, CSAG3, LOC729970, MSANTD3, MARCO, CENPK, NUF2, MYBPC1, STATH, PARM1, COL15A1, CDK4, TBC1D24, MMP3, LOC100287676, BEX3, COL4A1, CNTN1, ESM1, ADAM23,
F8, RASSF6, ZNF367, MAD2L1, PABPC4L, NPL, ANLN, SLC39A6, KIF11, CYC1, PKD2, TOP2A, MLF2, TNC, CLDN1, LRP12, MIR205HG, OVOS2P, RCN1, SPARC, DEPDC1B, TCN1, HAUS1, CXCL10, ELOVL6,
MSH2, MIR210HG, NFE2L3, NCAPG, RAD51AP1, IMPACT, LRIG3, MMP1, ZIC2, NDC80, GZMB, RNF128, AZGP1, PTPRG-AS1, TMEM14A, MCTP1, PRMT3, ADGRG2, CAPN8, ANKRD29, KIF18A, SYNC, KLRC1, ANKRD20A9P, CRISP3,
RRM2, COL5A2, ADM, FLVCR1, ST8SIA4, IFIT1, CA2, UBE2E3, CACNA2D1, CLIC2, SRD5A1, PDC, IFI44, KRT77, IFI44L, GAD1, DSG2, STAR, PMAIP1, MCM2, SGCE, UGT2A3, CDKAL1, AACSP1, NME1,
IL40, FABP4, SPESP1, LOC100505946, COL4A2, LIN28B, LURAP1L, GJA1, SERPINA3, SLITRK6, SNHG3, LOC100507455, HOXC6, ZBED3, C14orf39, HBA1, POGLUT1, PLA2G4A, IL15, KIT, PTPN20, DTL, LOC729680, MACO1, PTGS2,
IFIT3, KRT16, BBOX1, PLAU, ANKRD22, ENO1, EXT1, SMAD1, DMBT1, LDHA, FJX1, CXCL3, CEP55, MAP7D2

Down-regulated or lower (386):
ABCB4, ADGB, ADH1C, ADH7, ADRB2, AGR3, AKAP14, ALCAM, ALDH1A3, ALDH3A1, AMY1A, AQP3, ARHGAP15, ARHGAP45, ARMC2, ARMC3, ARMCX6, ATP12A, B3GNT7, BACH2, BANK1, BASP1, BBOX1-AS1, BCAR3, BCL2A1,
BEX4, BTK, C11orf52, C11orf97, C16orf54, C19orf33, C1orf116, C1orf87, C3, C7orf57, CAPN14, CAPS, CAPSL, CATSPERD, CCDC17, CCDC190, CCDC74B, CCDC78, CCDC80, CCDC81, CCL20, CCN2, CCR6, CCR7, CD19,
CD1D, CD27, CD52, CD55, CD69, CD72, CDHR3, CEACAM5, CEACAM6, CES1, CFAP126, CFAP184, CFAP206, CFAP210, CFAP251, CFAP263, CFAP299, CFAP300, CFAP45, CFAP52, CFAP53, CFAP90, CFAP95, CH25H, CHI3L2,
CHST6, CHST9, CIMAP3, CIMIP1, CIPC, CKB, CLCA2, CLCA4, CLDN10, CLDN23, CLIC3, CLIC6, CLIP4, CLLU1, CLU, CNFN, CORO1A, COXFA4L3, CRCT1, CRIP1, CRNN, CSF2RB, CSTA, CTSE, CXCL1,
CXCL13, CXCL6, CYAT1, CYP1B1, CYP4X1, CYTIP, DAW1, DHRS9, DMKN, DNAAF6, DNAH12, DNAH9, DNAI7, DNALI1, DNER, DRC1, DRC10, DRC12, DUOX2, DYDC2, DYNLRB2, DYNLT5, ECRG4, EFHB, EGR3,
ELF3, ELL3, EMB, ENKUR, ENPP2, EP300-AS1, EPHA2, ERICH3, EVA1C, EVI2A, EVI2B, F3, FAM216B, FAM221A, FAM30A, FAM3B, FAM3D, FAM81B, FANK1, FBXO15, FCMR, FCRL1, FCRL3, FCRL4, FCRL5,
FCRLA, GABRP, GAPT, GBP6, GDA, GDPD3, GIMAP7, GLYR1, GMDS, GMFG, GNE, GPR18, GPR183, GPRC5A, GSKIP, GSPT2, GSTA1, GSTA3, H19, H2AJ, HCLS1, HLA-DRB3, HOATZ, HS3ST6, HVCN1,
ID1, IFFO2, IGHG2, IGK, IGKC, IGKV1OR2-108, IGKV3D-15, IGKV4-1, IGL, IGLJ3, IGLL3P, IGLV1-36, IGLV2-11, IGLV2-23, IL10RA, IL18, IL33, IL7R, IRF8, ITGB2-AS1, JAML, JCHAIN, KCNE1, KCNRG, KLHL6,
KLRB1, KRT13, KRT14, KRT23, KRT24, KRT4, KRTDAP, LAPTM5, LCN2, LGALS2, LINC00926, LINC01215, LMO2, LOC100506582, LOC100507273, LOC100507315, LOC101927416, LOC652493, LRIF1, LRP11, LRRC10B, LRRC34, LRRC46, LTB, LTF,
LY6D, LYPD6B, MAL, MATN2, MDH1B, MEF2C, MGLL, MIR155HG, MORN5, MPEG1, MS4A1, MS4A8, MSLN, MUC1, MUC16, MUC4, NAPSB, NAT1, NCF1, NCF1C, NCF4, NME5, NPC2, NQO1, ODAD1,
ODAD4, OSCP1, OXTR, P2RX5, P2RY8, PAX5, PCP4L1, PCSK5, PDZK1IP1, PI3, PIERCE1, PIK3C2B, PKIG, PLAC8, PLBD1, PLEKHS1, PNOC, PON3, POU2AF1, PPL, PRSS23, PSCA, PTPRZ1, RAB38, RARRES2,
RASGRP1, RASSF2, RBM24, RCSD1, RGS13, RHCG, RHOH, RIBC2, RIPOR2, RNASE6, ROPN1L, RPTN, RRAD, RSPH1, RSPH10B, RSPH4A, RSPH9, RUBCNL, S100A12, S100A8, S100A9, S100P, SAA2, SAA4, SASH3,
SAXO2, SCEL, SCGB1A1, SCGB2A1, SCRN1, SCUBE2, SDR16C5, SELL, SERPINB11, SERPINB2, SERPINB3, SERPINB4, SERPINB7, SETBP1, SHISA2, SIGLEC10, SLC15A2, SLC22A16, SLC22A4, SLC26A9, SLC27A6, SLC2A10, SMAGP, SMIM5, SNTN,
SNX31, SPA17, SPAG1, SPAG6, SPATA17, SPIB, SPINK5, SPINK7, SPMIP6, SPRR1A, SPRR1B, SPRR2B, SPRR3, SRD5A3, STAP1, STOML3, SYBU, SYNE3, TCL1A, TEKT1, TEKT2, TENT5C, TIPE1, TMC5, TMEM154,
TMEM190, TMEM231, TMEM232, TMEM45B, TMEM71, TMPRSS11B, TMPRSS11D, TMPRSS4, TNFRSF17, TP53INP2, TPPP3, TPRG1, TRAT1, TSPYL5, TST, TTC29, TTC9, TUBA1A, TUBB2B, TXNIP, UBL3, UPK1B, VAV1, VNN2, VPREB3,
VPS37B, VSIG2, WFDC21P, XIST, ZBBX, ZC3H12D, ZMYND10, ZMYND12, ZNF185, ZNF750, ZSCAN31
